# CCDC88B

Organism: Homo sapiens
Source: CM4AI KOLF21J CRISPRi Gene Perturbation Atlas, Harmonizome

Up-regulated genes (211):
TAS2R10, VIP, DDX25, CNTNAP2, B3GNT6, LPA, BRD3, MYL12B, KCNC2, ATL2, LRRK2, ZNF687, GLP2R, ADRB3, MT1HL1, CDH15, SAMM50, SHISA2, SPNS3, RHEB, ZNF423, SPEG, TPD52L1, CPB1, HIGD1C,
ALB, ZFPM2, NUTM2B, SRL, EZHIP, SEPTIN14, ZNF480, ZFP36L2, ACER1, TEP1, TCF21, ZIC5, BHLHA9, ULBP1, GCOM1, TYR, SMPX, PAX3, PLXNB1, CHRD, CFI, SLC25A31, NOMO1, ADGB, CABCOCO1,
SLAMF1, OSGIN1, AURKA, BTAF1, MMP11, SMIM22, ZNF354B, APOL3, RNF8, OR2L2, PGAP6, CHRFAM7A, OR10A6, MT3, CFAP276, SLC45A2, APOO, TOPAZ1, TEX38, DLX5, SUGP2, TRIM59, PCDHGC5, SCRT1, NANOS3,
SF3A2, PCDHGA9, MRLN, USP30, IL37, QRFP, DEFB109B, GNG12, HPR, BGLAP, KLF1, SHOX2, ZNF155, SYTL5, SLC22A9, P2RY10, LRRC56, LRRC74B, SYNJ1, TMIGD1, KCNV1, MAGEB2, GJB6, TCERG1L, WT1,
SI, ACKR1, DNMT1, NEUROG3, IFITM5, CEP295, NEUROG2, ALG6, PMEL, PI4KB, MIS18A, CEP295NL, GPAT2, AQP9, SOX18, STING1, SLC6A13, LRRC31, GPBAR1, GFRAL, GC, ZIC2, LSM4, ETV3L, COX4I1,
COXFA4L3, CLEC4G, ZNF44, TEX26, FAM180B, CIMIP4, ANXA2R, OCM, RGS13, ARL5C, CD47, CDKN2A, PRG4, TMEM238, VSX2, TMPRSS11E, EDN3, APOBEC4, SMIM14, MYOZ2, MUC5B, CCDC170, GCSAM, HES3, CLRN1,
OR56B2, ACTRT3, CIROZ, ZNF285, DIRAS3, PNMA5, NOTUM, OSGEPL1, GOLGA8T, MPP4, BACC1, HTR3C, CLEC12A, CD70, CYSLTR1, ATP13A5, SIM2, KRT15, DMRTC1, HLA-DQA1, TAS2R1, COPS8, CTSS, TMPRSS9, TREX2,
P3H1, PALMD, PLSCR2, UFM1, WDR4, HOATZ, OR2A7, MS4A7, GNAT2, ZC2HC1B, WNT16, TSGA13, ERICH4, HTR4, FCRL4, DDX43, F7, PYHIN1, GARIN6, SERPINB8, ST18, GSTT2, PCARE, VCX3B, EPX,
POLR1H, PI16, CARNS1, UGT2B17, GPR108, TAS2R9, UBXN10, KLF2, STAU2, APOL1, EFCAB9
